Gene list: Eplerenone_SNU-423
Species: Homo sapiens
Database: Harmonizome dataset Tahoe Therapeutics Tahoe 100M Perturbation Atlas
Description: Eplerenone perturbation in SNU-423 cell line (Tahoe Therapeutics)
Set type: drug perturbation
Association: gene-drug perturbation associations by differential expression of gene following drug perturbation
Measurement: gene expression by RNA-seq

Increased expression (100):
NAMPT, SOD2, FN1, MYH9, ITGB1, DCBLD2, FNDC3B, ELL2, HIF1A, FTH1, UGCG, CD44, EEF2, PABPC1, PGK1, TPM4, ATP2B1, LAMP2, SPTBN1, IGFN1, ANLN, ZFAND3, NR3C1, EEF1A1, EDIL3,
PHLDB2, RB1CC1, PLOD2, HLA-E, SPAG9, ARRDC3, KYNU, DENND5A, MKI67, P4HA1, ERO1A, RBPJ, ATP13A3, WDFY1, THBS1, USP9X, JMJD1C, UBA6, MSN, UBE2H, STAT1, OGA, NT5C2, SNX9, OSMR,
ZNF292, CENPF, CANX, TENT5A, KPNB1, HUWE1, HSP90B1, HIVEP2, SIPA1L1, LCORL, HSP90AB1, INHBA, ZBTB38, KDM6A, WTAP, STC1, TOP2A, KTN1, GBE1, PHIP, LDHA, PICALM, HSPA5, CADM1, ERRFI1,
NAV2, NPM1, LPP, CASK, APP, IFIT3, EPS8, PTPN12, TXNRD1, CALD1, MAP3K5, AHR, NEK7, LOXL2, NFKBIZ, BTG1, TNIP1, BIRC2, IL6ST, IQGAP1, KDM3A, SCAF8, DIAPH3, AFF4, ARFGEF2

Decreased expression (100):
FRMD4A, TMSB10, RPS12, VIM, IQCJ-SCHIP1, RPLP2, TPT1, RPL37A, MT2A, RPS3, HLA-B, COL6A3, RPS6, RPS19, GLIS3, GAPDH, KCNMA1, RPL36, RPL23, HMGA2, RPS8, RPL9, RPS23, TRIO, RPS17,
RPL26, FTL, HDAC9, RPL36A, MYOF, RPL32, RPS24, RPS10, MARCKS, RPL27, RPS29, RPL7A, RPS4X, RPL35, RPL19, RPL31, INTS6, RPLP1, IMMP2L, RAB7A, MAGI2, S100A9, RPL12, SDK1, RPS13,
COL5A1, RPS21, RPS14, RPL8, RPS25, RPL28, RPL13A, RPL11, RPL18, IER3, RPS27A, COL6A2, RPL5, RPS16, IFI6, RPL37, NCKAP5, IFITM3, RPL38, TENM2, SEPTIN9, AGAP1, EGFR, RPL17-C18orf32, COL1A1,
CTSD, ACTG1, HLA-A, DTNA, LMNA, RRBP1, ZMIZ1, TGFBI, FBXL7, NAV1, ZSWIM6, FRMPD4, LOX, RAB2A, PRKCA, WFDC10B, TIMP2, SLC35F3, UBA52, GRIN2A, RPS11, RPS27, PFN1, RACK1, TBCA
